# CPC012 HT29 6H-BRD-K98004941-10.0

Organism: Homo sapiens
Source: Enrichr library LINCS L1000 Chem Pert
Set type: genes differentially expressed after treatment with a drug or compound
Resource: https://clue.io/

Up-regulated or higher (20):
- ACP1 (acid phosphatase 1)
- ACTN2 (actinin alpha 2)
- ARHGAP28 (Rho GTPase activating protein 28)
- BAD (BCL2 associated agonist of cell death)
- C5 (complement C5)
- CA12 (carbonic anhydrase 12)
- CACYBP (calcyclin binding protein)
- CBFA2T2 (CBFA2/RUNX1 partner transcriptional co-repressor 2)
- CCDC144A (coiled-coil domain containing 144A)
- CDHR1 (cadherin related family member 1)
- CLPX (caseinolytic mitochondrial matrix peptidase chaperone subunit X)
- CNTN1 (contactin 1)
- DLGAP1 (DLG associated protein 1)
- ENSA (endosulfine alpha)
- ERLIN1 (ER lipid raft associated 1)
- FRS3 (fibroblast growth factor receptor substrate 3)
- GYG2 (glycogenin 2)
- NAXD (NAD(P)HX dehydratase)
- NOTCH1 (notch receptor 1)
- PLS1 (plastin 1)

Down-regulated or lower (18):
- ARIH1 (ariadne RBR E3 ubiquitin protein ligase 1)
- ASB6 (ankyrin repeat and SOCS box containing 6)
- ASPN (asporin)
- B4GALNT1 (beta-1,4-N-acetyl-galactosaminyltransferase 1)
- CALM1 (calmodulin 1)
- CRIM1 (cysteine rich transmembrane BMP regulator 1)
- DNAI2 (dynein axonemal intermediate chain 2)
- DNASE1L2 (deoxyribonuclease 1 like 2)
- FKBP1A (FKBP prolyl isomerase 1A)
- IL15 (interleukin 15)
- IPO9 (importin 9)
- KCND3 (potassium voltage-gated channel subfamily D member 3)
- KIF18B (kinesin family member 18B)
- PPP1R7 (protein phosphatase 1 regulatory subunit 7)
- ZSCAN18 (zinc finger and SCAN domain containing 18)
- ZSCAN2 (zinc finger and SCAN domain containing 2)
- ZSCAN5A (zinc finger and SCAN domain containing 5A)
- ZSWIM1 (zinc finger SWIM-type containing 1)
